Organism: Homo sapiens
Source: Harmonizome dataset CM4AI KOLF21J CRISPRi Gene Perturbation Atlas
Set type: gene perturbation
Association: gene-gene perturbation associations by differential expression of gene A following perturbation of gene B
Measurement: gene expression by RNA-seq

Increased expression (235):
ALLC, NDST4, BHMT2, TPSD1, C2CD4B, HTD2, MGAM, VTCN1, KLHL6, EBF4, SPINK4, TMC8, SSMEM1, OR2J2, BATF, SLC26A4, MAB21L4, HSD11B1, FAM221B, CACNG1, MROH6, TRIM74, TRIM77, CA1, BDKRB1,
WNT16, ASB12, ARPP21, ASB4, SLC39A12, PTGS2, SPEM1, THEMIS, ABCA6, TENM2, CLDN14, OR6J1, BMP3, CDK13, SAG, HMX1, SUSD5, DLL4, MLN, RFX6, GPR101, NAA11, ZC2HC1B, DOK7, TKTL1,
LTA, CPNE6, ZAR1L, LIPJ, TUBA3D, LGALS7B, ITK, LOC107986837, MAG, OR2AT4, CXCL11, OR11A1, RGS21, TFEC, AWAT2, PIWIL1, GJD4, CCDC42, PIGZ, TMPRSS11D, TNFSF15, XKR3, SPATA22, HES7, ABCA8,
CELA3A, GATA6, SDR16C5, TMEM176B, CX3CL1, SCN2B, ROBO4, RNF183, SCGN, RPL41, NAPSA, PLEKHG7, CLDN22, TRIM15, TEKT1, THBD, HRCT1, CLEC18C, CCL17, SHISA8, FOXE3, IFNL4, PLAAT2, HUS1B, SPINK9,
FAM177B, GOLGA6D, RTBDN, RETNLB, DEPP1, KCNS1, SUPT20HL2, MSANTD5, P2RX2, CCDC187, SMPD3, PCSK1, SAXO3, LY6G6D, MOS, NT5C1B, DLX2, THSD8, NT5DC4, UTS2R, ZC3H11D, TBX2, LOC124903372, GLO1, EGR3,
FBXO47, FREY1, ZNRD2, HSPB9, PRSS58, CALML5, NRGN, MORN5, ICAM4, MYOZ2, NLRP3, CTDSP2, MT3, ZNF726, LRRC31, PPP1R3A, VN1R1, PRSS54, PCDHGB4, SLC51B, FNDC1, VAX2, ALAS2, ANKRD30A, SMYD1,
GAL3ST2, FCN1, HAGH, NAP1L2, NIPSNAP3B, IL17D, GPAT3, SLC26A7, ANKAR, MYBBP1A, CRELD2, BRAT1, EIF5A, MID1IP1, ICA1, GMCL1, LARP6, CEP135, ANKRD52, DDX46, ICAM5, PRG2, IDH1, ADAMTSL2, SLC46A3,
NSD2, UGT3A2, TMEM80, LRCH4, RBP1, SLC30A3, BMP8B, OR52A5, MARVELD1, RAN, ROCK1, CSRNP1, BAMBI, CCNG1, SEC62, UTP4, SOD2, SUPT3H, VAPA, PEX11B, AADAT, EGLN3, LIMS2, FZR1, GPATCH8,
H1-5, YJU2B, CYP2U1, RNH1, PRPF40A, COMMD7, SDCBP2, SNX8, SMAD7, GPR158, ZDHHC16, SNAPC1, ZRANB2, SSU72, GABBR2, SFRP2, AHRR, UTP18, DNAJC21, GLRA2, TRAPPC4, SRP14, PRMT5, DCLRE1B, AKAP7,
DENND1C, ZNF513, DERL3, EML2, RAB25, SYT6, SP8, SLC39A14, FAM50A, RPL21

Decreased expression (107):
CAMK1G, ARHGAP9, RRH, PROX1, ARID5A, RXRA, SLC6A11, CDH20, CUL7, FRS2, WASHC1, PLSCR2, KIAA1328, SAXO5, THEM6, ADRB2, ACOT12, GLIPR1L2, FGFBP1, SP100, ESR1, KRTAP13-4, BTC, BRINP3, PARP3,
IL22RA1, SLC6A2, GAN, PDE1B, SLC22A7, LRRC32, MZB1, PLD6, LORICRIN, KISS1, CSDC2, ERICH6B, TEX46, CTAGE9, ABLIM3, RAG2, CASQ1, ASIC3, GABRB1, TTLL10, GFI1B, UBE2L5, TICRR, GALNT2, TRPC3,
EIPR1, CGNL1, BCO2, NEMP2, VSTM4, AGBL1, ZZZ3, SPTBN1, A2ML1, ZNF79, EIF2AK3, PRRT1, ZBED8L, HSPA1B, SV2A, COX15, LAT, ARHGAP45, APOBEC3F, KCNJ8, HHAT, CCNB1, RUNX1, NDUFA8, DDX17,
FGD6, BTF3, ATXN7L3, COL14A1, STK33, IKBKG, NRIP1, FRMD4B, NDST3, TBC1D30, ZGRF1, MAPKAPK3, HARBI1, MRS2, IQGAP2, PALM3, RNF222, PSD4, METRN, WDR88, H4C2, JPH2, ZWILCH, AP2S1, CD81,
MSI2, C2orf68, HS2ST1, MARCHF2, INSL3, GTF2H3, PCOLCE

Gene set: RAI1
retinoic acid induced 1. This gene is located within the Smith-Magenis syndrome region on chromosome 17. It is highly similar to its mouse counterpart and is expressed at high levels mainly in neuronal tissues. The protein encoded by this gene includes a polymorphic polyglutamine tract in the N-terminal domain. Expression of the mouse counterpart in neurons is induced by retinoic acid. This gene is associated with both the severity of the phenotype and the response to medication in schizophrenic patients. [provided by RefSeq, Jul 2008] (NCBI Entrez Gene Database, 10743)
